Organism: Homo sapiens
Source: Enrichr library LINCS L1000 Chem Pert
Set type: genes differentially expressed after treatment with a drug or compound
Resource: https://clue.io/

Up-regulated or higher (36):
LYRM1 EXT1 APOE CHIC2 FRAT1 OXCT1 PTPN21 PRX STAT5B CDC14B TMEM230 CTTN MCUR1 GFI1B FUBP1 NUCB1 ENPP1 CDH18 ITGB1BP1 CLDN9 PSME2 HROB EGFR ANKRD27 ARHGAP25
FRAT2 CAPRIN1 DAXX PARP2 CEP104 IGHM RPN1 GPD2 APMAP CCND2 USP7

Down-regulated or lower (23):
- ADGRB1 (adhesion G protein-coupled receptor B1)
- AMT (aminomethyltransferase)
- AMZ2 (archaelysin family metallopeptidase 2)
- APRT (adenine phosphoribosyltransferase)
- ARHGAP15 (Rho GTPase activating protein 15)
- ARL6IP4 (ARF like GTPase 6 interacting protein 4)
- ATXN10 (ataxin 10)
- BAHD1 (bromo adjacent homology domain containing 1)
- BMP7 (bone morphogenetic protein 7)
- CA12 (carbonic anhydrase 12)
- CAPNS1 (calpain small subunit 1)
- CEP72 (centrosomal protein 72)
- CLINT1 (clathrin interactor 1)
- COPB2 (coat protein complex I subunit beta 2)
- CPNE6 (copine 6)
- CPOX (coproporphyrinogen oxidase)
- CTNND1 (catenin delta 1)
- DHRS2 (dehydrogenase/reductase 2)
- DHX29 (DExH-box helicase 29)
- RBM6 (RNA binding motif protein 6)
- SLC35F2 (solute carrier family 35 member F2)
- SMNDC1 (survival motor neuron domain containing 1)
- UBE3C (ubiquitin protein ligase E3C)

Set: CPC009 VCAP 24H-BRD-K18861610-10.0
